LJP006 HEPG2 24H-geldanamycin-3.33
Homo sapiens, Enrichr library LINCS L1000 Chem Pert

Set type: genes differentially expressed after treatment with a drug or compound
Resource: https://clue.io/

Up-regulated or higher (72):
FOXJ3, HSPA1A, CYTH1, PI3, PNMA8A, PAPOLA, FXR1, ARHGAP6, BBX, SF3B1, ACSL1, HECA, FGFR1, ACP3, NCK2, FBXO11, ATP1B1, FNBP1, SLC11A2, MYO10, CCL18, SDC2, USP33, PDCD4, PIAS1,
RB1CC1, GLG1, KLHL24, CFTR, LBH, NAP1L1, PRNP, SLC25A36, THUMPD1, DUSP14, P4HA2, CAST, TUSC3, PCP4, MMP7, GLUL, CHORDC1, GPNMB, YBX3, CGA, XIST, MPPED2, WDR48, CLDN8, SERINC5,
IFRD1, RYBP, BNIP3L, VOPP1, TMX4, ABCC4, IST1, NEFH, MKRN1, ACSL3, BTN3A2, GABARAPL1, SRSF5, UBXN7, SPOCK1, PCDH9, HSPB1, IDS, SDCBP, CD59, MYO5A, TNPO1

Down-regulated or lower (98):
- GALE (UDP-galactose-4-epimerase)
- SCGB2A1 (secretoglobin family 2A member 1)
- SOX4 (SRY-box transcription factor 4)
- SERPINE1 (serpin family E member 1)
- EXT1 (exostosin glycosyltransferase 1)
- MZB1 (marginal zone B and B1 cell specific protein)
- TBC1D9 (TBC1 domain family member 9)
- ID1 (inhibitor of DNA binding 1)
- XBP1 (X-box binding protein 1)
- ESR1 (estrogen receptor 1)
- IGKV4-1 (immunoglobulin kappa variable 4-1)
- LOX (lysyl oxidase)
- GATM (glycine amidinotransferase)
- DPH2 (diphthamide biosynthesis 2)
- CEBPA (CCAAT enhancer binding protein alpha)
- PTP4A1 (protein tyrosine phosphatase 4A1)
- PNP (purine nucleoside phosphorylase)
- CD24 (CD24 molecule)
- SERPINA1 (serpin family A member 1)
- MSLN (mesothelin)
- MAN1A1 (mannosidase alpha class 1A member 1)
- PAFAH1B3 (platelet activating factor acetylhydrolase 1b catalytic subunit 3)
- SLC37A4 (solute carrier family 37 member 4)
- PSMA6 (proteasome 20S subunit alpha 6)
- RXYLT1 (ribitol xylosyltransferase 1)
- RNF128 (ring finger protein 128)
- DUSP6 (dual specificity phosphatase 6)
- POLR2L (RNA polymerase II, I and III subunit L)
- RFTN1 (raftlin, lipid raft linker 1)
- ABLIM1 (actin binding LIM protein 1)
- MPZL2 (myelin protein zero like 2)
- KRT19 (keratin 19)
- TM4SF1 (transmembrane 4 L six family member 1)
- IPO4 (importin 4)
- IER3 (immediate early response 3)
- BRCA1 (BRCA1 DNA repair associated)
- UBE3C (ubiquitin protein ligase E3C)
- UGT2B28 (UDP glucuronosyltransferase family 2 member B28)
- ISG15 (ISG15 ubiquitin like modifier)
- LAMA3 (laminin subunit alpha 3)
- AMDHD2 (amidohydrolase domain containing 2)
- KCTD12 (potassium channel tetramerization domain containing 12)
- TAGLN (transgelin)
- HES1 (hes family bHLH transcription factor 1)
- UBE2A (ubiquitin conjugating enzyme E2 A)
- PLAU (plasminogen activator, urokinase)
- CLDN7 (claudin 7)
- ADIRF (adipogenesis regulatory factor)
- FOLR1 (folate receptor alpha)
- TMEM223 (transmembrane protein 223)
- CCND1 (cyclin D1)
- SLC38A1 (solute carrier family 38 member 1)
- BHLHE41 (basic helix-loop-helix family member e41)
- PLS3 (plastin 3)
- TP53I3 (tumor protein p53 inducible protein 3)
- PDGFRA (platelet derived growth factor receptor alpha)
- PEG3 (paternally expressed 3)
- TYMS (thymidylate synthetase)
- MRPL12 (mitochondrial ribosomal protein L12)
- C3 (complement C3)
- PKP2 (plakophilin 2)
- TRIP13 (thyroid hormone receptor interactor 13)
- AFP (alpha fetoprotein)
- SLC16A3 (solute carrier family 16 member 3)
- HMGA2 (high mobility group AT-hook 2)
- RBKS (ribokinase)
- SERPINB9 (serpin family B member 9)
- NQO1 (NAD(P)H quinone dehydrogenase 1)
- DESI1 (desumoylating isopeptidase 1)
- CXCL14 (C-X-C motif chemokine ligand 14)
- DHRS2 (dehydrogenase/reductase 2)
- SLC38A2 (solute carrier family 38 member 2)
- DUSP5 (dual specificity phosphatase 5)
- BTG2 (BTG anti-proliferation factor 2)
- NT5E (5'-nucleotidase ecto)
- F3 (coagulation factor III, tissue factor)
- TIMM8B (translocase of inner mitochondrial membrane 8 homolog B)
- TACSTD2 (tumor associated calcium signal transducer 2)
- ZDHHC6 (zDHHC palmitoyltransferase 6)
- NQO2 (N-ribosyldihydronicotinamide:quinone dehydrogenase 2)
- PRORP (protein only RNase P catalytic subunit)
- JCHAIN (joining chain of multimeric IgA and IgM)
- VCAN (versican)
- DIO1 (iodothyronine deiodinase 1)
- NME1 (NME/NM23 nucleoside diphosphate kinase 1)
- LOC100505650
- G0S2 (G0/G1 switch 2)
- ZWINT (ZW10 interacting kinetochore protein)
- TNFRSF12A (TNF receptor superfamily member 12A)
- AKAP12 (A-kinase anchoring protein 12)
- OXLD1 (oxidoreductase like domain containing 1)
- MEA1 (male-enhanced antigen 1)
- GATA3 (GATA binding protein 3)
- BAZ1A (bromodomain adjacent to zinc finger domain 1A)
- DCN (decorin)
- S100A2 (S100 calcium binding protein A2)
- EFS (embryonal Fyn-associated substrate)
- SERPINE2 (serpin family E member 2)
